Organism: Homo sapiens
Source: Enrichr library HDSigDB Human 2021
Set type: gene signatures collected for Huntington's disease research
Resource: https://www.hdinhd.org/

Genes (234):
PTPRD, CAMK1D, ABHD4, SYT4, ERGIC3, RUNDC3A, MPDZ, CRY1, ZMYM6, CDH11, PLA2G6, POLR3H, MACIR, IDS, RGS2, LRRC4, CNTN4, P3H3, TRPC4, CLVS1, TRIP4, TSPAN33, SCD, ZEB1, ANKZF1,
CHRNA6, SYCE2, SEH1L, TOM1, TEX2, NANOS1, TXNDC17, CD24, RBFOX1, FARP1, THAP7, AKR7L, MACROH2A1, PTPA, DPP7, AGTPBP1, EEPD1, AMBRA1, WTAP, TMEM35B, ZFHX3, SYNPO, NCDN, CORO2A, SPCS3,
TRMT112, CYB561, FAAP20, TMSB4X, CDC42SE2, TAL1, NUMA1, UNCX, CLEC16A, POM121, PPP1R1A, MYBBP1A, TACR3, PLS3, SCHIP1, MAP6, TNFRSF21, MAB21L1, SLC46A1, DDR1, FASN, RBM14-RBM4, POM121B, IVD, EFNB2,
MFRP, LEPROT, LEMD2, PTPRF, CTNNBIP1, BAIAP3, GABRR2, FKBP1B, TM7SF2, MACROD1, IBTK, ACVR2B, GRIA3, SREBF1, TTYH1, GABBR1, SKI, RBCK1, SATB1, PDRG1, LIFR, AKR7A2, SHISA2, NFATC2, RIT2,
H2AZ2, PEX6, AKR7A3, TCF4, GATA3, CDKL2, LHX1, CALM3, PDE2A, KLF6, DIPK2A, IQCJ-SCHIP1, CALM1, FABP3, DMD, TMEM150A, DNAJC4, CCDC107, TUFT1, STMN2, ARAF, TMOD1, CAPN6, RHBDD2, SUGT1,
HDGFL3, DCLK1, SLC35E4, USF2, OTX2, FOXG1, INTS4, KCNQ5, PHC2, CCND2, AACS, PBX3, CUEDC1, PLEKHA5, URI1, ADCY8, CDHR1, POM121C, HEXA, PIK3R1, TPP1, PCBP4, ABCC8, PCBP3, FADS1,
SGMS1, PITPNM1, CNTN1, ANKRD44, PDE1B, RTN1, CALM2, GALNT7, TRIM2, MPG, RPRD1B, KRABD3, EFS, DTYMK, CETN3, BFAR, OXCT1, CGNL1, PPT2, ATP2C1, CACHD1, TMEM259, CHRNA3, GABRR1, CACNA1D,
ZNF598, ESRRB, FLCN, ZSWIM6, KLF7, BLOC1S1, CPLX3, POLD2, FGF14, FGD1, LGI1, AGFG1, MAPRE1, DOC2A, ACSL5, WNK4, TUBG1, RRP1B, UBIAD1, SLC25A52, CABP1, C1QTNF5, MAPT, HMGN3, CARMIL1,
LRRC1, MPP4, SLC25A51, ADGRB1, ELOVL1, PAK2, POLB, NDRG3, CACNA1H, GTF3C1, TMSB10, DESI1, TUBG2, RBM14, POLR3K, NINJ1, TNNT1, ELOA, WWC1, GADD45B, PHLDB1, HIF1A, MMP17, ROCK1, IFT140,
RUSF1, SMIM14, TDRD7, ACOT8, EPHA5, SCGN, TRADD, PHIP, RDH5

Set: LGN Interneuron Gene Module PMID19638972
Study: PMID:19638972
